Gene list: 9hr carboplatin
Species: Rattus norvegicus
Database: Enrichr library TG GATES 2020
Set type: genes differentially expressed in rat or human cells and tissues after a compound
Resource: https://toxico.nibiohn.go.jp/english/

Genes (127):
- C1h11orf24 (similar to human chromosome 11 open reading frame 24)
- Yars2 (tyrosyl-tRNA synthetase 2)
- Zfp622 (zinc finger protein 622)
- Hsph1 (heat shock protein family H (Hsp110) member 1)
- Ca3 (carbonic anhydrase 3)
- Acsm3 (acyl-CoA synthetase medium-chain family member 3)
- Rpf2 (ribosome production factor 2 homolog)
- Rrp12 (ribosomal RNA processing 12)
- Epha3 (Eph receptor A3)
- Ncbp3 (nuclear cap binding subunit 3)
- Srxn1 (sulfiredoxin 1)
- Jrk (Jrk helix-turn-helix protein)
- Veph1 (ventricular zone expressed PH domain-containing 1)
- Akap1 (A-kinase anchoring protein 1)
- Arhgap26 (Rho GTPase activating protein 26)
- Cdh17 (cadherin 17)
- Cnksr3 (Cnksr family member 3)
- Zfp292 (zinc finger protein 292)
- Mphosph10 (M-phase phosphoprotein 10)
- Sfpq (splicing factor proline and glutamine rich)
- LOC100911506 (uncharacterized LOC100911506)
- Adamts7 (ADAM metallopeptidase with thrombospondin type 1 motif, 7)
- Mdm2 (MDM2 proto-oncogene)
- Med7 (mediator complex subunit 7)
- Ctps1 (CTP synthase 1)
- Hspa14 (heat shock protein family A (Hsp70) member 14)
- Mtmr7 (myotubularin related protein 7)
- Mlc1 (modulator of VRAC current 1)
- Sltm (SAFB-like, transcription modulator)
- Gldc (glycine decarboxylase)
- Rsrp1 (arginine and serine rich protein 1)
- Gadd45a (growth arrest and DNA-damage-inducible, alpha)
- Psmd14 (proteasome 26S subunit, non-ATPase 14)
- Nfia (nuclear factor I/A)
- Ccnl2 (cyclin L2)
- Wdr75 (WD repeat domain 75)
- Stac3 (SH3 and cysteine rich domain 3)
- Large1 (LARGE xylosyl- and glucuronyltransferase 1)
- Rnf125 (ring finger protein 125)
- Ndufaf4 (NADH:ubiquinone oxidoreductase complex assembly factor 4)
- Tnfaip2 (TNF alpha induced protein 2)
- Tsku (tsukushi, small leucine rich proteoglycan)
- Gnl2 (G protein nucleolar 2)
- Polg2 (DNA polymerase gamma 2, accessory subunit)
- Gas5 (growth arrest specific 5)
- Klhl42 (kelch-like family, member 42)
- Srpk2 (SRSF protein kinase 2)
- Abtb3 (ankyrin repeat and BTB domain containing 3)
- Aldh1a7 (aldehyde dehydrogenase family 1, subfamily A7)
- Miox (myo-inositol oxygenase)
- Ugt2b1 (UDP glucuronosyltransferase 2 family, polypeptide B1)
- Ddah1 (dimethylarginine dimethylaminohydrolase 1)
- Pamr1 (peptidase domain containing associated with muscle regeneration 1)
- Hnrnpu (heterogeneous nuclear ribonucleoprotein U)
- Sulf2 (sulfatase 2)
- Rbms3 (RNA binding motif, single stranded interacting protein 3)
- Ddx21 (DExD-box helicase 21)
- Zfp207 (zinc finger protein 207)
- Lpin1 (lipin 1)
- Me3 (malic enzyme 3)
- Gemin4 (gem (nuclear organelle) associated protein 4)
- Spring1 (SREBF pathway regulator in golgi 1)
- Nsrp1 (nuclear speckle splicing regulatory protein 1)
- Acy3 (aminoacylase 3)
- Pus3 (pseudouridine synthase 3)
- Nrg1 (neuregulin 1)
- Plk2 (polo-like kinase 2)
- Cdkn1a (cyclin-dependent kinase inhibitor 1A)
- LOC102551251
- Gpt (glutamic--pyruvic transaminase)
- Cyp2d4 (cytochrome P450, family 2, subfamily d, polypeptide 4)
- Riok2 (RIO kinase 2)
- Plin2 (perilipin 2)
- Msi2 (musashi RNA-binding protein 2)
- Eri2 (ERI1 exoribonuclease family member 2)
- Hdc (histidine decarboxylase)
- Pno1 (partner of NOB1 homolog)
- Mex3b (mex-3 RNA binding family member B)
- Bcas3 (BCAS3, microtubule associated cell migration factor)
- Dnajc21 (DnaJ heat shock protein family (Hsp40) member C21)
- Ddx28 (DEAD-box helicase 28)
- Cav2 (caveolin 2)
- Srd5a1 (steroid 5 alpha-reductase 1)
- Gadl1 (glutamate decarboxylase-like 1)
- Mettl2a (methyltransferase 2A, tRNA N3-cytidine)
- Cpsf6 (cleavage and polyadenylation specific factor 6)
- Giot1 (gonadotropin inducible ovarian transcription factor 1)
- Nampt (nicotinamide phosphoribosyltransferase)
- Reln (reelin)
- Ccdc25 (coiled-coil domain containing 25)
- Vxn (vexin)
- Pak1ip1 (PAK1 interacting protein 1)
- Edc3 (enhancer of mRNA decapping 3)
- Spink1 (serine peptidase inhibitor, Kazal type 1)
- Raph1 (Ras association (RalGDS/AF-6) and pleckstrin homology domains 1)
- Map2k6 (mitogen-activated protein kinase kinase 6)
- Harbi1 (harbinger transposase derived 1)
- Msantd2 (Myb/SANT DNA binding domain containing 2)
- Enc1 (ectodermal-neural cortex 1)
- S100a9 (S100 calcium binding protein A9)
- LOC100911033
- Agpat3 (1-acylglycerol-3-phosphate O-acyltransferase 3)
- Bbs9 (Bardet-Biedl syndrome 9)
- Pltp (phospholipid transfer protein)
- Dimt1 (DIM1 rRNA methyltransferase and ribosome maturation factor)
- Riox1 (ribosomal oxygenase 1)
- Sall1 (spalt-like transcription factor 1)
- Mrpl47 (mitochondrial ribosomal protein L47)
- Wee1 (WEE1 G2 checkpoint kinase)
- Akr1b7 (aldo-keto reductase family 1, member B7)
- Pgam5 (PGAM family member 5, mitochondrial serine/threonine protein phosphatase)
- Ttpal (alpha tocopherol transfer protein like)
- Mcu (mitochondrial calcium uniporter)
- Lrtm2 (leucine rich repeat transmembrane protein 2)
- Tsr1 (TSR1, ribosome maturation factor)
- Usp1 (ubiquitin specific peptidase 1)
- Fkbp5 (FKBP prolyl isomerase 5)
- Lysmd2 (LysM domain containing 2)
- Map3k20 (mitogen-activated protein kinase kinase kinase 20)
- Mrpl49 (mitochondrial ribosomal protein L49)
- Nolc1 (nucleolar and coiled-body phosphoprotein 1)
- Nox4 (NADPH oxidase 4)
- Sv2b (synaptic vesicle glycoprotein 2b)
- Smyd3 (SET and MYND domain containing 3)
- Tmed3 (transmembrane p24 trafficking protein 3)
- Gar1 (GAR1 ribonucleoprotein)
- E2f5 (E2F transcription factor 5)
